# LJP005 HS578T 24H-LDN-193189-0.12

Organism: Homo sapiens
Source: Enrichr library LINCS L1000 Chem Pert
Set type: genes differentially expressed after treatment with a drug or compound
Resource: https://clue.io/

Up-regulated or higher (30):
ADGRE5, AZU1, BANK1, BST2, CA2, CCND2, CHL1, CITED2, CORO1A, CTSG, CXCL13, ELANE, FBXO11, FOXF1, HLA-DQA1, IFITM1, IGFBP5, IL1RAP, KLK11, LRIG1, LYZ, MS4A3, MSRA, NIBAN1, PLAC8,
PRG2, S100A8, SFN, TNFRSF21, UCP2

Down-regulated or lower (58):
UCHL1, TXNDC9, BGN, ICAM2, KRT19, GADD45B, MGP, MMP7, CD24, HMOX1, MBNL2, COMP, NTRK2, KRT7, AQP1, ADD3, EFHD1, RGS4, FOXC1, ATP1B1, CYP1B1, ID4, ITGBL1, CPE, SMAD3,
TSC22D1, PLPP3, GABRP, ALDH1A1, CCN3, MAP7, RARRES1, STK10, ASPN, TPD52L2, MTSS1, SPP1, COQ8A, COL11A1, TM4SF1, INHBA, SLC5A6, DCLK1, COL10A1, TNFAIP6, COL1A1, VLDLR, SFRP4, CYTH1, IER3,
KRT81, PDGFD, CLDN3, RGS5, DEPP1, CDKN1C, FABP4, PDGFRL
